Set: PLD2
Species: Homo sapiens
Database: Harmonizome dataset LINCS L1000 CMAP CRISPR Knockout Consensus Signatures
Description: phospholipase D2. The protein encoded by this gene catalyzes the hydrolysis of phosphatidylcholine to phosphatidic acid and choline. The activity of the encoded enzyme is enhanced by phosphatidylinositol 4,5-bisphosphate and ADP-ribosylation factor-1. This protein localizes to the peripheral membrane and may be involved in cytoskeletal organization, cell cycle control, transcriptional regulation, and/or regulated secretion. Two transcript variants encoding different isoforms have been found for this gene.[provided by RefSeq, Jul 2011] (NCBI Entrez Gene Database, 5338)
Link: https://ncbi.nlm.nih.gov/gene/5338
Set type: gene perturbation
Association: gene-gene associations by differential expression of gene A following perturbation of gene B
Measurement: gene expression by L1000 assay

Increased expression (248):
MAGEA3, CXCL10, HPGD, CXCL13, DSP, APMAP, H1-2, H2BC12, ASNS, DHRS2, WT1, MAGEA12, S100P, COMT, C1QA, C1QB, TRIB3, SLC1A3, VEGFA, CXCL11, SATB2, SSX1, CD69, SELENOP, PCNA,
CEACAM8, PSMD10, RNASE1, FXYD3, VCAM1, TPSAB1, ENC1, SLC26A3, PRF1, KRT18, MAGEA1, AMIGO2, LYPLA1, CCNB1, GBA1LP, CXCL9, GZMA, PON3, KRT7, MICAL2, HMGCS2, CCL4, ARHGEF12, TMEM158, SLC39A14,
GRIA2, PLAT, SGPP1, GZMB, BAG2, MMP9, YAP1, COL4A5, ANKRD36, SLC26A2, PHLDA2, TSPAN6, HSD17B6, ANKRD10, ITGAM, PLS1, RELB, PHACTR2, HPGDS, CCNA2, CST7, LEF1, SFN, REXO2, UBE3C,
ALDH3A2, IL2RB, TMEM267, STAT1, RAB38, AKR1C3, MBNL3, IL32, COMMD3, PTTG1, PDCD6, GJA1, SERPINI1, SLC16A1, AIM2, RHOB, DCUN1D4, ATP6V1D, HBD, BLVRB, CRKL, SNRPB, XAF1, H2AC6, KIFAP3,
TMEM176B, PSAT1, ST18, DSTN, S100A9, RASA1, BCL2L1, HSPA2, JUNB, G6PD, BANK1, VDAC1, PON2, DUSP2, CDC20, TSEN2, SAMSN1, PITX3, TMEM185B, NAMPT, MICAL3, IL1A, ENPP2, SLC14A1, MMP8,
GBP1, S100A2, GPR65, NPTN, GATA6, NUSAP1, BTBD3, UBE2S, CCL8, PLOD2, RHOBTB3, ME1, CAMK2N1, FEZ2, STAM, AKR1B1, MAGEA10, XCL1, TGM2, KCTD5, MS4A4A, IL18, CDKN3, GNG10, TRIB2,
CHI3L1, CERS2, ZNF518A, DCK, GTF2A2, TNFRSF12A, SLC38A1, CRTAM, AADAC, GCLC, MEP1A, SLCO2B1, NEK7, EGLN1, MARS1, BIRC2, UBL3, BPGM, MAGEA4, NBAS, FAM3C, GALNT12, PTP4A1, ADAMDEC1, CD8A,
CREG1, HP, TMEM106B, PTER, TNIP1, ATP5F1C, BSG, ZNF586, TCF21, CD38, TARS1, MEST, DPM3, GPR37, ARPC5, ZNF571, H2AX, VSIG4, LRP12, KRT8, BUB1B, PKM, MAT2B, TMEM230, SCP2,
PIN1, TAX1BP3, UXT, RND3, PIP5K1B, GRWD1, SH3GLB2, RANBP1, H2BC5, IRF1, TCTA, LGALS3BP, LGSN, TBL2, KLRF1, CD59, FNDC3B, PLBD1, REEP5, TDO2, ARID5B, GNLY, MXI1, TMEM14A, F13A1,
CPA3, INHBB, ARL14, USP18, HACD1, NXT2, MNDA, SUPV3L1, VAMP7, GPRC5A, ZSCAN31, GZMH, MARCHF6, SMAD7, DUSP14, ZNF711, YME1L1, NECTIN3, SERPINA5, NFE2L2, DEFA4, GPR18, RBCK1

Decreased expression (250):
TSPYL5 CXCL14 LSM5 MGP SFRP1 CXCL12 ASRGL1 PROM1 PELI1 NTRK2 FABP4 LCP1 CPE FRZB THBS4 HEY1 CD93 RGS5 DPYSL3 MCAM NAV2 GABRP PDE4B RGCC ARMCX1
ADD3 LMO2 FGFR1 DCLK1 FHL1 NFIB CRYBG1 OLFM1 SPARC CHRDL1 TFF1 KCTD12 XPNPEP1 ARMCX2 AQP1 HOXC6 MGLL SLC6A14 VWF TUBA1A MSMB CSGALNACT1 SLCO3A1 ARHGAP29 TMT1A
BHLHE41 ADGRG6 CRYAB ADIRF ACAT2 PDCD4 CD36 MUC5AC EEF1A2 ASCL1 PBX3 ID1 CEP15 SORBS1 MBNL1 CX3CL1 IL13RA1 RPS4Y1 APOD CILP SHMT1 LYZ CYP1B1 RARRES1 METTL9
VTCN1 OXA1L CRABP2 HIP1 ICAM2 RTN2 GALNT6 CIRBP ELK3 RFC5 ZNF512B CFD KRT15 CLDN5 VCAN KCNJ16 HNRNPA1 CDKN1B PPP1R16B FOXC1 FMO2 TOB1 THBD NUP93 MKNK2
NR2F2 TIMP1 PALMD HELLS PTK2 LDB2 MEF2C TRPS1 LY75 GRK5 WBP1L IGFBP5 ARG2 ZBTB16 ZFP36L2 ARMCX3 ARMCX6 PTPRN2 NID1 SSPN NOLC1 MSLN FGF13 JUN ADIPOQ
PPP1R1A IDH2 GNG11 DDB2 PLK1 RASA4 LPAR6 CCN2 FTO ZNF721 INSR RAPGEF5 ASPN CYBA TFPI2 PABPC3 TMEM204 BAX RCBTB2 NPY1R RFX5 PLIN1 GNPTAB ACACB COL14A1
MOAP1 EIF4B CEACAM5 IRX5 ZMYM2 GAL ARTN PDGFRL DIAPH2 CYP4B1 SLC35E3 NUDT9 CDH1 SORBS2 PEBP1 FKBP5 RET PLLP CYB5R2 BBOX1 GLYAT SASH1 GDF3 ACTA2 TPPP3
PRPH TNC GPRC5B SEMA5A DEFB1 HSD17B7 NES ACTG2 PDZK1IP1 AOC3 HSPA1A RAP1GAP2 HAUS2 GPX3 TM4SF1 ERBB4 RPS17 CRABP1 GPX7 PRPF4 EEF1D ST6GAL1 ATP8B1 NEFM SFXN3
AKAP8 ATP5MC2 SV2A CDH5 C14orf132 BSPRY PRUNE2 TTC39A FAM171A1 DNAJB1 FILIP1L CLDN10 FGF4 SGK1 APH1A SH2B2 NDN PLIN2 USP22 HNRNPA3 PRELP ARFGEF1 LGALS3 PPP1CB PTPN13
BGN SFPQ GPD1 RFNG SFRP4 SWAP70 FKBP10 GRB7 SIRPA PNMA8A PCSK1N DNAJB4 CLN8 TCF7 DNMT3B GMDS ZNF160 LRRFIP1 TFDP1 FUBP1 HNRNPA0 PSMB8 TRIM8 CARMIL1 MMRN2
